Set: L-779450
Species: Homo sapiens
Database: Harmonizome dataset DeepCoverMOA Drug Mechanisms of Action
Link: https://pubchem.ncbi.nlm.nih.gov/compound/9950176
Set type: drug perturbation
Association: gene-small molecule associations by differential expression of gene following small molecule perturbation
Measurement: protein expression by mass spectrometry

High expression (100):
- NDFIP1 (Nedd4 family interacting protein 1)
- TMT1A (thiol methyltransferase 1A)
- IFIT1 (interferon induced protein with tetratricopeptide repeats 1)
- PAH (phenylalanine hydroxylase)
- LRP10 (LDL receptor related protein 10)
- ITM2C (integral membrane protein 2C)
- ALDH3B1 (aldehyde dehydrogenase 3 family member B1)
- CLIC3 (CLIC family member 3)
- APOB (apolipoprotein B)
- PDCD4 (programmed cell death 4)
- PBXIP1 (PBX homeobox interacting protein 1)
- PSAP (prosaposin)
- CLU (clusterin)
- ABAT (4-aminobutyrate aminotransferase)
- PPL (periplakin)
- NCOA4 (nuclear receptor coactivator 4)
- ELK4 (ETS transcription factor ELK4)
- GINM1 (glycosylated integral membrane protein 1)
- TM7SF2 (transmembrane 7 superfamily member 2)
- GRN (granulin precursor)
- VWA5A (von Willebrand factor A domain containing 5A)
- MFGE8 (milk fat globule EGF and factor V/VIII domain containing)
- FGFBP1 (fibroblast growth factor binding protein 1)
- APLP2 (amyloid beta precursor like protein 2)
- SEMA3C (semaphorin 3C)
- FTH1 (ferritin heavy chain 1)
- FTL (ferritin light chain)
- LAMB2 (laminin subunit beta 2)
- DHRS2 (dehydrogenase/reductase 2)
- CYP1A1 (cytochrome P450 family 1 subfamily A member 1)
- FBXL20 (F-box and leucine rich repeat protein 20)
- NBR1 (NBR1 autophagy cargo receptor)
- KLHDC8B (kelch domain containing 8B)
- DLEC1 (DLEC1 cilia and flagella associated protein)
- TRIM2 (tripartite motif containing 2)
- FZD2 (frizzled class receptor 2)
- PTPRS (protein tyrosine phosphatase receptor type S)
- FAM117A (family with sequence similarity 117 member A)
- LSS (lanosterol synthase)
- OPTN (optineurin)
- PSMB9 (proteasome 20S subunit beta 9)
- PAM (peptidylglycine alpha-amidating monooxygenase)
- TSPAN3 (tetraspanin 3)
- SLC49A4 (solute carrier family 49 member 4)
- IRF9 (interferon regulatory factor 9)
- RAB26 (RAB26, member RAS oncogene family)
- CXADR (CXADR cell adhesion molecule)
- SLC26A11 (solute carrier family 26 member 11)
- FGFR4 (fibroblast growth factor receptor 4)
- LRP11 (LDL receptor related protein 11)
- MAP2 (microtubule associated protein 2)
- HSPG2 (heparan sulfate proteoglycan 2)
- LMBRD1 (LMBR1 domain containing 1)
- DNAAF3 (dynein axonemal assembly factor 3)
- AHNAK2 (AHNAK nucleoprotein 2)
- CD63 (CD63 molecule)
- PLD1 (phospholipase D1)
- RBL2 (RB transcriptional corepressor like 2)
- TJP3 (tight junction protein 3)
- TM7SF3 (transmembrane 7 superfamily member 3)
- MEGF8 (multiple EGF like domains 8)
- DNAJB2 (DnaJ heat shock protein family (Hsp40) member B2)
- DTX3L (deltex E3 ubiquitin ligase 3L)
- APOE (apolipoprotein E)
- L1CAM (L1 cell adhesion molecule)
- GALNS (galactosamine (N-acetyl)-6-sulfatase)
- SCD (stearoyl-CoA desaturase)
- IL10RB (interleukin 10 receptor subunit beta)
- MTHFR (methylenetetrahydrofolate reductase)
- RNF13 (ring finger protein 13)
- RNASET2 (ribonuclease T2)
- PGM2L1 (phosphoglucomutase 2 like 1)
- SYTL1 (synaptotagmin like 1)
- FZD7 (frizzled class receptor 7)
- SLFN5 (schlafen family member 5)
- SDHAF4 (succinate dehydrogenase complex assembly factor 4)
- PDGFRL (platelet derived growth factor receptor like)
- CDKN1B (cyclin dependent kinase inhibitor 1B)
- PTPRD (protein tyrosine phosphatase receptor type D)
- ABLIM2 (actin binding LIM protein family member 2)
- PARP9 (poly(ADP-ribose) polymerase family member 9)
- IFNGR1 (interferon gamma receptor 1)
- ACVR1B (activin A receptor type 1B)
- PSMB10 (proteasome 20S subunit beta 10)
- ALDH6A1 (aldehyde dehydrogenase 6 family member A1)
- CAPN5 (calpain 5)
- SPINT2 (serine peptidase inhibitor, Kunitz type 2)
- NR3C1 (nuclear receptor subfamily 3 group C member 1)
- DPYSL2 (dihydropyrimidinase like 2)
- ACSF2 (acyl-CoA synthetase family member 2)
- STAT2 (signal transducer and activator of transcription 2)
- TTYH3 (tweety family member 3)
- APP (amyloid beta precursor protein)
- SDCBP (syndecan binding protein)
- SNCA (synuclein alpha)
- RNF167 (ring finger protein 167)
- ELF3 (E74 like ETS transcription factor 3)
- FGG (fibrinogen gamma chain)
- PIK3C2B (phosphatidylinositol-4-phosphate 3-kinase catalytic subunit type 2 beta)
- CCDC102A (coiled-coil domain containing 102A)

Low expression (99):
- EGR1 (early growth response 1)
- CARD10 (caspase recruitment domain family member 10)
- DUSP4 (dual specificity phosphatase 4)
- DEPDC1 (DEP domain containing 1)
- ABCC9 (ATP binding cassette subfamily C member 9)
- CCNB1 (cyclin B1)
- CCNA2 (cyclin A2)
- TPX2 (TPX2 microtubule nucleation factor)
- PTTG1 (PTTG1 regulator of sister chromatid separation, securin)
- TNS4 (tensin 4)
- RRM2 (ribonucleotide reductase regulatory subunit M2)
- CDCA5 (cell division cycle associated 5)
- CDC6 (cell division cycle 6)
- ANLN (anillin, actin binding protein)
- COL11A1 (collagen type XI alpha 1 chain)
- PCLAF (PCNA clamp associated factor)
- CCNF (cyclin F)
- AURKA (aurora kinase A)
- SATB2 (SATB homeobox 2)
- MLPH (melanophilin)
- PLK1 (polo like kinase 1)
- GTSE1 (G2 and S-phase expressed 1)
- PIM1 (Pim-1 proto-oncogene, serine/threonine kinase)
- SASS6 (SAS-6 centriolar assembly protein)
- UBE2S (ubiquitin conjugating enzyme E2 S)
- CDC20 (cell division cycle 20)
- CCNB2 (cyclin B2)
- PRR11 (proline rich 11)
- UBE2C (ubiquitin conjugating enzyme E2 C)
- FBXO5 (F-box protein 5)
- PCSK5 (proprotein convertase subtilisin/kexin type 5)
- BUB1B (BUB1 mitotic checkpoint serine/threonine kinase B)
- KIF22 (kinesin family member 22)
- ARHGAP19 (Rho GTPase activating protein 19)
- CDKN3 (cyclin dependent kinase inhibitor 3)
- CKAP2 (cytoskeleton associated protein 2)
- SERPINE1 (serpin family E member 1)
- AEN (apoptosis enhancing nuclease)
- KIF18A (kinesin family member 18A)
- KIF2C (kinesin family member 2C)
- ZSCAN32 (zinc finger and SCAN domain containing 32)
- HMMR (hyaluronan mediated motility receptor)
- NUSAP1 (nucleolar and spindle associated protein 1)
- CENPF (centromere protein F)
- CLSPN (claspin)
- MCM10 (minichromosome maintenance 10 replication initiation factor)
- GMNN (geminin DNA replication inhibitor)
- BUB1 (BUB1 mitotic checkpoint serine/threonine kinase)
- ETV5 (ETS variant transcription factor 5)
- ETS2 (ETS proto-oncogene 2, transcription factor)
- FOSL1 (FOS like 1, AP-1 transcription factor subunit)
- INCENP (inner centromere protein)
- AURKB (aurora kinase B)
- WDR76 (WD repeat domain 76)
- TOP2A (DNA topoisomerase II alpha)
- SHCBP1 (SHC binding and spindle associated 1)
- KIF20B (kinesin family member 20B)
- TACC3 (transforming acidic coiled-coil containing protein 3)
- KIF11 (kinesin family member 11)
- ASPM (assembly factor for spindle microtubules)
- EXO1 (exonuclease 1)
- TK1 (thymidine kinase 1)
- JUNB (JunB proto-oncogene, AP-1 transcription factor subunit)
- LRR1 (leucine rich repeat protein 1)
- RAD51 (RAD51 recombinase)
- BIRC5 (baculoviral IAP repeat containing 5)
- LYSMD2 (LysM domain containing 2)
- SGO2 (shugoshin 2)
- KPNA2 (karyopherin subunit alpha 2)
- CDCA2 (cell division cycle associated 2)
- C5orf34 (chromosome 5 open reading frame 34)
- PPRC1 (PPARG related coactivator 1)
- SYTL3 (synaptotagmin like 3)
- DLGAP5 (DLG associated protein 5)
- ESCO2 (establishment of sister chromatid cohesion N-acetyltransferase 2)
- SMTN (smoothelin)
- TNFRSF12A (TNF receptor superfamily member 12A)
- DCLRE1A (DNA cross-link repair 1A)
- KIF18B (kinesin family member 18B)
- ARHGAP11A (Rho GTPase activating protein 11A)
- PIMREG (PICALM interacting mitotic regulator)
- DTL (denticleless E3 ubiquitin protein ligase adapter)
- SPDL1 (spindle apparatus coiled-coil protein 1)
- ESPL1 (extra spindle pole bodies like 1, separase)
- SACK1D (scaffolding CK1 anchoring protein D)
- SGO1 (shugoshin 1)
- SPRY4 (sprouty RTK signaling antagonist 4)
- KIFC1 (kinesin family member C1)
- TTK (TTK protein kinase)
- USP37 (ubiquitin specific peptidase 37)
- ECT2 (epithelial cell transforming 2)
- STIL (STIL centriolar assembly protein)
- CDCA8 (cell division cycle associated 8)
- ENC1 (ectodermal-neural cortex 1)
- RAD54L (RAD54 like)
- MAFF (MAF bZIP transcription factor F)
- UCK2 (uridine-cytidine kinase 2)
- ZRANB1 (zinc finger RANBP2-type containing 1)
- DIAPH3 (diaphanous related formin 3)
